delsoline-6075
Homo sapiens, Harmonizome dataset CMAP Signatures of Differentially Expressed Genes for Small Molecules

Set type: small molecule perturbation
Association: gene-small molecule associations by differential expression of gene following small molecule perturbation
Measurement: gene expression by microarray

Increased expression (97):
AJAP1, ALDOB, ALOX5AP, AMPD1, APAF1, APOL3, ARHGEF28, ARTN, ASB1, ATXN2L, BTK, BUB1, CAMSAP1, CD200, CD300C, CD58, CEP41, COL16A1, COL3A1, COL7A1, DDX51, DES, DKK3, DPY19L1, EDA,
EGF, EGFL6, EXOSC2, FGF4, FGFBP1, FOLH1, GBP2, GGA3, GLB1L, GLYR1, GPR3, GYG2, GZMK, HFE, HPX, HTR2C, IL11, IL1RN, IL36RN, INA, JAK3, KCNK10, KIF25, KLK8, KRTAP2-4,
LAMC3, LARP4B, LEFTY2, LOC157562, LRRC23, MAP4K1, MAPK8, MBD2, MCTP2, MEAK7, MEF2D, MTCP1, MTMR8, MYF5, N4BP2L1, NPAS2, NPHP1, PAOX, PDE4C, PF4, PFKFB2, PIK3R5, POU3F1, PPP2R1B, PSG4,
PTGER4, RELN, RGS12, RGS20, RNF126P1, RPS4Y1, SEMA6B, SIRT5, SLC19A1, SMAD1, SNHG14, SNTG1, SPN, SPOCK2, STAT2, TBC1D29P, TEK, TENM4, TNFRSF10C, TRDMT1, TRIL, ZFP64

Decreased expression (98):
- A1CF (APOBEC1 complementation factor)
- ABHD18 (abhydrolase domain containing 18)
- ACAD10 (acyl-CoA dehydrogenase family member 10)
- ALG12 (ALG12 alpha-1,6-mannosyltransferase)
- ALPK1 (alpha kinase 1)
- AMT (aminomethyltransferase)
- ARHGDIB (Rho GDP dissociation inhibitor beta)
- ATP8B2 (ATPase phospholipid transporting 8B2)
- BAG4 (BAG cochaperone 4)
- BGLAP (bone gamma-carboxyglutamate protein)
- CIDEB (cell death inducing DFFA like effector b)
- CISH (cytokine inducible SH2 containing protein)
- CLDN15 (claudin 15)
- CNGB3 (cyclic nucleotide gated channel subunit beta 3)
- CORO7 (coronin 7)
- CRIP1 (cysteine rich protein 1)
- CSF1R (colony stimulating factor 1 receptor)
- DEAF1 (DEAF1 transcription factor)
- DGAT1 (diacylglycerol O-acyltransferase 1)
- DIXDC1 (DIX domain containing 1)
- DNM1 (dynamin 1)
- DUSP9 (dual specificity phosphatase 9)
- DYRK4 (dual specificity tyrosine phosphorylation regulated kinase 4)
- DYSF (dysferlin)
- FAM30A (family with sequence similarity 30 member A)
- FBXO22 (F-box protein 22)
- FLT4 (fms related receptor tyrosine kinase 4)
- GABRB2 (gamma-aminobutyric acid type A receptor subunit beta2)
- GCNT2 (glucosaminyl (N-acetyl) transferase 2 (I blood group))
- GRTP1 (growth hormone regulated TBC protein 1)
- GTF2A1 (general transcription factor IIA subunit 1)
- HIRA (histone cell cycle regulator)
- HOXB2 (homeobox B2)
- IFT54 (intraflagellar transport 54)
- IL4R (interleukin 4 receptor)
- INTS14 (integrator complex subunit 14)
- JMJD4 (jumonji domain containing 4)
- JRKL (JRK like)
- KCTD7 (potassium channel tetramerization domain containing 7)
- KIAA0319L (KIAA0319 like)
- KIR2DS1 (killer cell immunoglobulin like receptor, two Ig domains and short cytoplasmic tail 1)
- KREMEN2 (kringle containing transmembrane protein 2)
- KRT24 (keratin 24)
- LAMB3 (laminin subunit beta 3)
- LOC729164
- LOXL3 (lysyl oxidase like 3)
- LRIG1 (leucine rich repeats and immunoglobulin like domains 1)
- LRRC61 (leucine rich repeat containing 61)
- LZTS3 (leucine zipper tumor suppressor family member 3)
- MAST3 (microtubule associated serine/threonine kinase 3)
- MGC12488
- MUL1 (mitochondrial E3 ubiquitin protein ligase 1)
- NUP62CL (nucleoporin 62 C-terminal like)
- OLFML2A (olfactomedin like 2A)
- OSGIN1 (oxidative stress induced growth inhibitor 1)
- PAIP2B (poly(A) binding protein interacting protein 2B)
- PER3 (period circadian regulator 3)
- PGPEP1 (pyroglutamyl-peptidase I)
- PIGL (phosphatidylinositol glycan anchor biosynthesis class L)
- PIM2 (Pim-2 proto-oncogene, serine/threonine kinase)
- PLEKHB1 (pleckstrin homology domain containing B1)
- PLEKHO2 (pleckstrin homology domain containing O2)
- POLL (DNA polymerase lambda)
- POMT2 (protein O-mannosyltransferase 2)
- PORCN (porcupine O-acyltransferase)
- PRF1 (perforin 1)
- PRODH (proline dehydrogenase 1)
- PRRG4 (proline rich and Gla domain 4)
- PTK6 (protein tyrosine kinase 6)
- PTPRCAP (protein tyrosine phosphatase receptor type C associated protein)
- PTPRE (protein tyrosine phosphatase receptor type E)
- RAD54L2 (RAD54 like 2)
- RCAN3 (regulator of calcineurin 3)
- RHPN1-AS1 (RHPN1 antisense RNA 1)
- SCAI (suppressor of cancer cell invasion)
- SCN1B (sodium voltage-gated channel beta subunit 1)
- SLC12A8 (solute carrier family 12 member 8)
- SLC17A2 (solute carrier family 17 member 2)
- SLC4A8 (solute carrier family 4 member 8)
- SLC8B1 (solute carrier family 8 member B1)
- SRD5A3 (steroid 5 alpha-reductase 3)
- STRN (striatin)
- SYT17 (synaptotagmin 17)
- TAB1 (TGF-beta activated kinase 1 (MAP3K7) binding protein 1)
- TBC1D17 (TBC1 domain family member 17)
- TBX19 (T-box transcription factor 19)
- TMC7 (transmembrane channel like 7)
- TMCC2 (transmembrane and coiled-coil domain family 2)
- TMEM120B (transmembrane protein 120B)
- TRIM21 (tripartite motif containing 21)
- TUBA3C (tubulin alpha 3c)
- TUBG2 (tubulin gamma 2)
- VGF (VGF nerve growth factor inducible)
- WLS (Wnt ligand secretion mediator)
- XAB2 (XPA binding protein 2)
- ZMYM3 (zinc finger MYM-type containing 3)
- ZNF286A (zinc finger protein 286A)
- ZNF446 (zinc finger protein 446)
